Organism: Homo sapiens
Source: Harmonizome dataset LINCS L1000 CMAP CRISPR Knockout Consensus Signatures
Set type: gene perturbation
Association: gene-gene associations by differential expression of gene A following perturbation of gene B
Measurement: gene expression by L1000 assay

Increased expression (250):
AREG, FABP5, LSM5, HSBP1, PHLDA1, F2RL1, CXCL12, ATP6V1D, ACTA2, MT1F, PITX3, HOPX, CA2, MT1E, BAMBI, RPL26L1, GOLT1B, CDC42, RGS4, IFI27, S100P, PEG3, DHRS2, XIC, TPM4,
MT1H, DLK1, NEBL, PIGP, JPT1, DOK5, ID4, BTK, ARPC3, SSR3, EVI2A, TFF1, TMEM50B, EIF2S3, RCAN1, MT1HL1, COMMD8, HBB, DAXX, LAMP5, ALCAM, RNASET2, ADH5, SRPX2, DMAC2L,
HTRA1, GSTM3, SNRPG, EIF5, EAF2, AK4, NDUFB5, GTF2H5, HSD11B2, SLC15A2, EIF5A, NPIPB3, MLF1, SKIC8, CA12, ARID4A, CLIC5, BAALC, MPC1, PLS3, RPL36, ZNF652, HIGD1A, CEMIP, MT1G,
MT2A, FAR2, STON1, CNIH1, PSMA6, SLIRP, ATP5PD, CASP2, ATP5F1C, PLPBP, MYO1B, LY86, LSM1, SKAP2, ITM2C, EXOC5, DARS1, ACYP2, DKK1, LCP1, RSL24D1, THBS2, LMO2, IFNGR1, TFPI2,
TRH, TPRKB, MRPS33, PNO1, MT1X, LGALS4, EAPP, CRK, EMX2, CRYAB, BBOX1, COMMD10, COX7B, MARCKS, SAR1B, GRAMD2B, SMAGP, NUTF2, REEP5, ICAM3, AP3S1, MCTS1, COX7A2, CARHSP1, MME,
PRR5L, TIMM8B, IL6ST, MRPL18, TGFBR2, CAPZA2, SELL, NFU1, STK17A, GLIPR1, MRPL40, MAN1A1, SLC25A46, MNAT1, ADIRF, TMOD3, FABP7, PROM1, B3GNT2, RPP40, ERGIC3, UBE2E1, GNG5, NMD3, SPINK4,
RPS27L, CGRRF1, MSMO1, SLC12A2, CD200, DEFB1, UBFD1, MAGEH1, CIAO2B, MRS2, BCAT1, OXTR, THBS1, RBM7, LSM3, CRIPT, RCN2, ARL1, FCGBP, ZNHIT3, SLC2A5, RNF125, TP53I3, SCAMP1, GAP43,
NUP37, WASHC3, TMT1A, ADD3, ACAT2, CKS2, GSTO1, DLST, CHMP5, CTNNB1, AQP4, RGCC, PSMA7, NDUFS4, SSR1, ASCL1, MARCHF5, TIMM9, SDHD, SH3BGR, PRPF4, TXN, GATC, ZNF277, SELENOT,
CSGALNACT2, LXN, PFDN4, CEL, CSTA, JAM2, GEMIN2, CMC2, MED28, SSBP1, COX5B, CLCA4, PEX2, LAMTOR3, MRPL13, IFT20, LGALS3, MACIR, BCL2A1, OSTF1, MAL, NDUFB1, DIRAS3, RPA3, TSPAN31,
RGS10, GLUL, ATRAID, COX6B1, CLCA1, CCNA1, FKBP3, COX4I1, ERLIN2, ARPP19, CASP7, PUDP, WWC1, COX5A, GABARAPL2, SPON1, SH3GLB1, LGALS13, CHCHD2, ANXA2P2, PPP2R3C, GMFG, PLIN3, CYB5R4, MUC2

Decreased expression (249):
RPS4Y1, COL4A5, KDM5D, TGFBI, RRS1, CD40, PMP22, KCNK3, EIF1AY, NEFH, BRD4, PBX3, CXCL9, DEGS1, CHAC1, RXRA, TYMP, CKAP4, MAN1C1, PGGHG, NELL2, NIBAN1, BMP4, NVL, RERE,
IDO1, LGR5, CROCCP2, EPHX2, LRIG1, YBX3, G0S2, IRS2, LTBP2, SLC29A1, ACADVL, DNMT1, FBLN1, OSBPL10, KANK2, GRIA2, TGM2, COL9A2, ABCC4, USP47, DCLK1, SLC6A8, CRISP3, FAM117A, OBSL1,
PAFAH1B1, AKR1B1, PLCB3, PXN, DNAJA3, RAPSN, AGAP1, SLIT2, ENO2, MLEC, PRUNE2, PLXND1, ITPR3, SMARCA4, GNA11, APOD, CYP1B1, FAM13A, STAT3, SIDT2, KLK2, C1R, KCNH2, IL7R, SETBP1,
NKX3-1, NME3, CCN3, SLC7A8, EIF5B, DMPK, PDE4A, CDA, GGA1, SPEN, AZGP1, NFIC, AP3D1, SRRT, CLGN, SELENBP1, VEGFA, KLK3, SLTM, ABCF1, EIF6, CD14, SKIC2, AKT1, PMEPA1,
FGL2, SERPING1, CPB1, CFB, NCOR2, CAMKK2, LONP1, PDLIM4, FMOD, A2M, ST6GAL1, HNRNPA1, ITGA3, IGHMBP2, SORBS2, LIMCH1, DDX3Y, LEF1, PTP4A3, SYNM, HLA-DQA1, NUDT9, SNRNP70, ODC1, LTBP4,
MLPH, ENAH, HSPG2, ARID1A, CCL19, PRDX2, EPB41L3, HERPUD1, EXOC7, IPO9, NR4A2, KCNS3, SDHA, ALDH2, EIF2AK2, ITGA7, HMG20B, ELAC2, PDPK1, IGFBP1, STEAP3, FUS, ZNF395, COL18A1, SLC38A10,
CXCL10, ERBB3, ASNS, CHST1, LDOC1, TLN1, LUC7L3, NUMA1, NACC2, SFRP1, GALNT2, GCLC, PFKM, MEST, IKZF1, DNAJB2, CELSR1, NINL, SDHAP1, BRD2, ZNF532, CP, CHD4, EIF4G3, ZCCHC2,
PAEP, HPN, INTS3, CHD8, PBXIP1, WDR13, FBXO7, PUS7, SLC39A14, SMTN, UPF3A, SEC16A, WWC3, GLG1, CLASP1, ATP6V0A1, ABCB6, PSMD2, EPB41L2, EDRF1, NUCB1, ADAR, MCM7, EML3, CLUH,
PLXNA1, SIX2, GABRE, CBX6, MAN2A1, CDK5RAP3, CLSTN1, LCK, NXN, EPHX1, ZNF638, ABCC10, MICALL2, CHST2, OVGP1, RRM2, TLK2, PLD3, NXF1, CEMIP2, ORC1, INPPL1, TENT4A, ARNT2, ABL1,
NBPF10, FADS1, RTN1, VCP, SRRM2, PRC1, TPSAB1, JCHAIN, FOXM1, MAF, TIMM22, HCRT, VLDLR, RBPMS, IRAK1, GPATCH8, MTA1, COL15A1, NFE2L3, RABEP2, FAM50A, COL6A2, SLC23A2, CXCL11

Set: DLG2
discs, large homolog 2 (Drosophila). This gene encodes a member of the membrane-associated guanylate kinase (MAGUK) family. The encoded protein forms a heterodimer with a related family member that may interact at postsynaptic sites to form a multimeric scaffold for the clustering of receptors, ion channels, and associated signaling proteins. Multiple transcript variants encoding different isoforms have been found for this gene. Additional transcript variants have been described, but their full-length nature is not known. [provided by RefSeq, Dec 2008] (NCBI Entrez Gene Database, 1740)
Link: https://ncbi.nlm.nih.gov/gene/1740
